Organism: Homo sapiens
Source: CM4AI KOLF21J CRISPRi Gene Perturbation Atlas, Harmonizome

Up-regulated genes (233):
PTPN11, TCEA3, LARP6, CXorf65, OSTN, CIMIP2B, MT1M, CD5, KCNA2, RPS23, SLC9A4, TNC, NLRP14, PTK6, SHC4, CERCAM, OR56B1, MYOC, INHBC, LAMB3, FAM241A, ARHGAP9, PLPPR3, NDUFB2, PPM1K,
RAD51AP2, SOD3, HNRNPA1, SCT, RNASE6, RPEL1, RPL39, CYP2C8, PIN4, RAB7A, MAB21L2, ANGPTL6, GET4, MBLAC2, EMP1, SCG2, ABHD1, OXR1, PIF1, CCDC38, P2RX3, TEX35, LYN, AGTR1, GPR62,
LAMTOR4, ALKAL2, TMIGD3, KNCN, RP9, SP4, PAK2, EMC8, HEATR9, RTL9, PRSS54, UBXN2B, ZNF625, DNAJC30, EPGN, AP5S1, ELAVL4, PTGES3, PCCB, CD27, RPS9, ANGEL1, GOLGA8R, GXYLT1, EDAR,
GPR143, MUC5B, POTEF, LTV1, C3orf80, ANTXRL, TXNDC8, NLRP3, ZNF324B, OR2A25, PROX2, OLIG2, CCL5, CTSF, PGM5, CCN4, FSHR, NECTIN4, KRT80, EEIG2, PPBP, RAB7B, CRYGS, EN1, CRYGA,
RUSC2, TBC1D28, AK4, CYSLTR1, NDUFS6, LINGO2, CLEC4D, SERPINE3, MEPE, ARRDC5, DEFB108B, CNNM4, SUN3, COX4I2, TREM2, OR2AG1, SOST, MCHR1, CHTF8, HHIP, FABP2, MRPL58, PLA2G2C, H3C13, RFLNB,
NANOGNB, ACAA2, DDC, ARL14EPL, POTEE, PUF60, EIF2A, OR10A2, RSPH10B2, MAP3K8, GNAS, IQCF1, TGM6, TPPP2, PLCH2, STARD6, PBOV1, HSD17B8, SLC19A2, MAD1L1, BAAT, DOK5, GDAP1, GPR83, BATF,
HNRNPAB, TLX3, USH1G, NDUFS5, POSTN, ALG9, SHCBP1L, PDE4C, DDX53, NPRL3, PFN4, GLYATL1B, UBXN10, BTBD16, ITGA11, ERCC3, TPTE, RNF182, EIF4A2, SCAF1, NPY1R, PRR35, PYHIN1, PCDHGA8, ITPKA,
LINGO3, CLDN34, C7orf78, SLFN12L, SWSAP1, SERPIND1, SSTR1, LRRC31, ACVRL1, COXFA4L2, LCN10, MAL2, GSTM5, UBE2T, ABLIM3, H2BC11, TBX10, CCDC68, PRDM16, HES7, MGAM2, TMEM100, GLOD5, FAM153A, GPR50,
CXCR6, NMUR1, FAIM2, IL17B, CFAP107, BRINP2, ZKSCAN2, PDE6B, EVPLL, SEC61G, ALG3, VWA7, HMGB1, GALNT8, RCN1, C5AR1, H2BC1, TDRD9, LOC112694756, FOS, SFTPB, BSND, FAM167A, MS4A5, RIPK2,
LY6K, LRRC24, ZNF814, CHRNA6, TEX101, IL16, TMPRSS11E, NGDN

Silenced gene: PPP2R1B
